Organism: Mus musculus
Source: Enrichr library RNAseq Automatic GEO Signatures Mouse
Set type: genes differentially expressed between conditions of a GEO RNA-seq study

Up-regulated or higher (250):
1810055G02Rik, Aass, Abat, Abca6, Abcc9, Abi3bp, Acly, Afmid, Agmat, Agpat2, Agxt, Ahcy, Akr1d1, Aldh1l1, Aldob, Amdhd1, Ankrd33b, Apoa5, Apoc3, Apom, Apon, Aqp4, Arg1, Arsg, As3mt,
Asl, Aspdh, Aspg, Ass1, Atg3, Atp6v1g1, AU022252, BC089597, Bhlhe40, Bmp1, Bmp10, Btg1, C4b, C9, Cbs, Cd163, Cdh18, Ceacam1, Cebpa, Cebpb, Celsr1, Cfhr1, Cfhr2, Chchd10, Chchd7,
Chpt1, Chst15, Cimap1b, Clec4f, Cmtm8, Cntfr, Cobl, Col13a1, Col27a1, Cpn2, Cps1, Ctsz, Cxcl12, Cyp26b1, Cyp8b1, Crp, Dmgdh, Dnajc25, Dock8, Dpy19l1, Dusp1, Ebp, Ecm1, Efna5, Ehd3,
Elovl3, Eng, Epha2, Epm2a, F2r, F7, Fasn, Fbp1, Fbxo31, Fcna, Fech, Fgfr2, Fkbp5, Fmc1, Fndc4, Folr2, Ftcd, Fuom, G0s2, Gaa, Gdf10, Ggt5, Galt, Gja4, Glrx5,
Gls2, Gm10110, Gm11437, Gm4952, Gm8893, Gnmt, Gns, Grn, Gsn, Gsto1, H4c3, Hand2, Hgfac, Hgsnat, Hint2, Homer2, Hsd17b10, Hsf4, Htra3, Igfals, Impa2, Inpp4a, Bri3, Kcnb1, Kcnn1,
Kcnn2, Klkb1, Kynu, Lad1, Lims2, Lrg1, Lurap1l, Gckr, Mapk8ip1, Marco, Masp2, Mbl1, Mfsd2a, Miga2, Mn1, Mpdz, Mpst, Mrps24, Mtarc1, Mug3-ps, Mup11, Mup14, Mustn1, Myo1d, Nab2,
Ndufa5, Ndufb9, Nectin3, Nmnat3, Nnmt, Nop53, Npr3, Hrg, Nrg4, Nsmf, Ntn1, Oaf, Orm1, Pald1, Pank1, Papln, Paqr9, Pck1, Pctp, Pde2a, Pdk1, Pear1, Perp, Pex16, Pglyrp2,
Plbd2, Plce1, Plekha6, Pole4, Ppm1k, Prlr, Pth1r, Ptprb, Pxmp2, Qsox1, Ramp1, Rgs5, Rtp3, Sack1f, Sds, Sbk1, Sdc1, Sdsl, Serpina11, Serpina1a, Serpina1b, Serpinf1, Serpinf2, Sfxn2, Shb,
Slc10a1, Slc23a1, Slc25a47, Slc25a51, Slc38a3, Slc38a4, Slc45a3, Slc47a1, Slc60a2a, Slc8b1, Slco2b1, Smoc2, Sntg2, Sparcl1, Spata2l, Spns2, Spryd4, Srd5a1, Srsf4, St3gal3, St3gal5, Sult2a8, Suox, Svil, Syde2,
Tbkbp1, Tedc2, Tfr2, Tgfbr3, Timd4, Tkfc, Tln2, Tm7sf2, Tmem204, Tmem256, Tmem63a, Tnxb, Tpbgl, Txndc15, Ugdh, Ugt2a3, Ugt2b1, Ugt2b5, Uox, Urad, Urah, Vipr1, Wnt2, Zcchc24, Zfp516

Down-regulated or lower (250):
Pabpc2, Sgms1, Nsd2, Gm16011, Kif26b, Slc1a5, Pdgfc, Mtmr11, Adamts17, Znrf3, Adgrg2, Map4k4, Cep192, Gypa, Gm11892, Blvrb, D630039A03Rik, Cyp2c68, Capza1b, Ttk, Sgo2a, Cenpe, Ptpn9, Fbp2, Mki67,
Gm5641, Pck2, Lacc1, Kif20a, Ctps2, Vxn, Plekhh1, Sacs, Baiap2l2, Galnt7, Depdc1a, Gstm2, Ggct, Aspm, Dlgap2, Gm9795, Ddias, Cd200, Cd200l1, Ccnb1, Klhl8, Gtse1, Prss8, Gimd1, Pdk4,
Prc1, Ophn1, Rbbp8, Rasal2, Slc1a2, A930009A15Rik, Chmp4c, Prr18, Arl4c, Ckap2, Tmem252, Strip1, Gm11445, Slc25a21, Mat2a, Nptx1, Myo5b, Itm2a, Or10g9b, GM20699, Fndc10, Gria3, Hsd17b11, Psat1, Fam110b,
Asap2, Mlkl, Itga6, Pbx3, Pbk, Gm5406, Gas7, Lpl, Traf1, Gm13504, Dhx57, Cyp2c67, Washc2, Cln6, Fam89a, Elovl7, Lrrk1, Aqp7, Ncapg, Mthfd2, Amelx, Ndrg1, Gm8113, Hacd3, Slc1a4,
Gars1, Dbf4, Ccnb2, Notum, Tmprss2, Lect2, Dnah5, Cyp2c55, Ncald, Kntc1, Ccn5, Idh3a, Flvcr2, Gm11578, Plscr1, Slc16a10, Ca2, Ddr1, H2bc21, Gm5350, Cyp2a5, Prn, Nt5e, Rasgrp1, Gm5329,
Prkx, Top2a, Maged2, Nkd1, Col8a1, Kif22, Rnase4, Rbl1, Pgk1-rs7, Fbxw15, Abhd12, Mgat3, Lrrc39, Kif11, Lrmda, Tuba8, Mogat2, Esco2, Gabra5, Stk39, Myzap, Net1, Abca5, Trim43c, Cep112,
Arhgap6, Afp, Pdgfa, Hacd2, Gm15090, Rnf43, Cyp2c38, Nlk, Cfap47, Sort1, Ccn4, Reep1, Tnfrsf19, Syt12, Wnk4, Golm2, Ubd, Isyna1, Csrp2, Pycr1, Plat, D630003M21Rik, Cog5, Golm1, Gm38392,
Greb1, Ccdc149, Slc22a3, Gm7162, Teddm2, Hmmr, Pgm5, Rhbg, Acot9, Cenpl, Dsn1, Cib2, Axin2, Lix1, Palmd, Pkp1, Ube2l6, Pdzrn3, Prrg4, Inpp5j, Cdk1, Gipc2, Klhl23, Arhgap11a, Gpc3,
Scn4b, L3mbtl1, Ckap2l, Gm379, Rpgrip1, Knl1, Ttc39a, Maoa, Gemin6, Npdc1, Vmn2r-ps2, H2-Q1, Rock2, Lgr5, Vopp1, Gm14098, Fbxl21, RP24-235D23.5, Wnt11, Sbspon, Gm7041, Shld1, Arhgap18, Serpinb9f, Gm15128,
Prss36, Trib2, Atp10a, Casp12, Dyrk3, Ccr3, Mab21l3, Gm5224, Cyp2c39, Tpx2, Sema3b, Cenpf, Gm8303, Spire2, Kif20b, Gm26923, Kif4, Knstrn, Elapor2, Gstm3, Hsd3b1, Dynll1, Mybl1, Tbcel, Mfsd6

Gene set: Kap1 Liver Physiology GSE86389 1
Study: GSE86389
